Zmynd11 Crispr Nih3T3 Ifn GSE97275 1
Mus musculus, Enrichr library RNAseq Automatic GEO Signatures Mouse

Study: GSE97275
Set type: genes differentially expressed between conditions of a GEO RNA-seq study

Up-regulated or higher (250):
4930426L09Rik, 4930432E11Rik, AC132444.1, AC139131.1, Acaa1b, Adar, AI607873, Ankfy1, Apobec1, Apobec3, Apol6, Apol7a, Apol9a, Apol9b, AW011738, B4galt5, BC023105, Casp4, Ccdc138, Ccdc167, Ccdc25, Cd274, Cd47, Celsr2, Cfap69,
Clec2d, Cmtr1, Cndp1, Cnga1, Csprs, Ctrl, Cutc, Cxcl10, Daxx, Dcp2, Ddx24, Ddx60, Dhx58, Dmtn, Dtx3l, Eif2ak2, Elmod2, Fbxw17, Fnbp4, Gbp10, Gbp11, Gbp2, Gbp2b, Gbp3, Gbp6,
Gbp7, Gk5, Gm10409, Gm12129, Gm12185, Gm12411, Gm15107, Gm15821, Gm17334, Gm18186, Gm18445, Gm1980, Gm21778, Gm2619, Gm28043, Gm28551, Gm3020, Gm43302, Gm44075, Gm4841, Gm5540, Gm6034, Gm6548, Gm6649, Gm7281,
Gm7332, Gm7336, Gm7609, Gm9742, Gm9978, Gna13, H2-Q10, H2-Q7, H2-T22, H2-T23, H2-T24, Helz2, Herc6, Hoxd4, Hspd1-ps3, Htr1b, Icam1, Ifi202b, Ifi203, Ifi203-ps, Ifi204, Ifi205, Ifi209, Ifi211, Ifi35,
Ifi47, Ifit1, Ifit1bl1, Ifit1bl2, Ifit2, Ifit3, Ifit3b, Igtp, Iigp1, Iigp1c, Inka1, Ino80, Irf1, Irf2, Irf7, Irf9, Irgm1, Irgm2, Isg15, Kmo, Lgals9, Ly6c2, Map3k8, Mdm4-ps, Mitd1,
Mlkl, Mndal, Mob3c, Mov10, Mx1, Mx2, Myd88, N4bp1, Nampt, Oas1b, Oas1g, Oas2, Oas3, Oasl2, Obox3, Ogfr, Onecut3, Or1ab2, Parp10, Parp11, Parp14, Parp9, Pecam1, Peli1, Phf11b,
Phf11d, Plag1, Plekhf2, Pml, Pnp, Pnpt1, Ppp1r1c, Psmb10, Psmb9, Psme2, Rbm43, Rigi, Rnf213, Rnf31, RP23-108H19.3, RP24-545I11.1, Rsad2, Rtp4, Samd9l, Samhd1, Scd3, Septin12, Serpinb9, Setdb2, Slc12a8,
Slc25a23, Nat2, Slfn2, Slfn8, Slfn9, Smg7, Socs1, Sp100, Sp110, Sp140, Sp140l1, Sp140l2, Spsb1, Stat1, Stat2, Stat3, Tap1, Tap2, Tapbp, Tasor2, Tc2n, Tcirg1, Tdrd7, Tent4a, Tgtp1,
Tgtp2, Thsd4, Tll1, Tlr3, Tmem106a, Tmem229b, Tmsb10b, Tnfrsf4, Topors, Tor1aip1, Tor1aip2, Tor3a, Trex1, Trim12a, Trim12c, Trim21, Trim25, Trim26, Trim30a, Trim30b, Trim30c, Trim30d, Trim30e-ps1, Trim34a, Trim34b,
Trim56, Trim6, Tspan18, Ttc38, Ttll11, Uba7, Ube2l6, Uchl4, Unc93b1, Usp18, Usp25, Vamp4, Vcpip1, Whamm, Xaf1, Xrn1, Zbp1, Zbtb5, Zc3h12d, Zc3h7a, Zc3hav1, Zfp281, Zfp811, Zfp988, Znfx1

Down-regulated or lower (249):
0610009L18Rik, 2300009A05Rik, 2310011J03Rik, 2310022B05Rik, 6330549D23Rik, Acot8, Actl10, Adamts10, Adat3, Adnp, Agfg2, Ankrd13b, Ankrd13d, Arhgef19, Arl16, Asb3, Asb6, Asxl3, B3gnt9, BC029722, Bcar1, Brat1, C1rb, Cables2, Cacnb1,
Casp6, Cbx2, Cbx3-ps6, Cdkn2d, Cers1, Chchd2l2, Chd6, Chpf2, Cib1, Cisd3, Clip3, Clptm1, Cmtr2, Comp, Cox10, Cptp, Cyp46a1, Daam2, Dact3, Dffb, Dhrs3, Dlc1, Dnaaf19, Dyrk2, Eef2kmt,
Efna1, Efna3, Efna4, Egr2, Eid2, Eif2ak3, Eloa, Emid1, Ercc2, Fam110a, Fance, Fndc4, Foxc2, Fpgs, Fzd2, G430095P16Rik, Gdap2, Gm10268, Gm10343, Gm11281, Gm11307, Gm11478, Gm12663, Gm12922, Gm12928,
Gm13007, Gm13285, Gm13378, Gm13690, Gm13882, Gm15464, Gm19680, Gm20605, GM20721, GM21958, Gm2427, Gm3055, Gm3200, Gm43442, Gm43555, Gm4459, Gm5075, Gm5525, Gm5784, Gm6028, Gm6311, Gm6644, Gm6807, Gm7251, Gm7285,
Gm7331, Gm7451, Gm7902, Gm8778, Gm9392, Golph3l, Gorasp1, Gpr153, Gpsm1, Grhpr, Has3, Hic1, Hilpda, Hoxa6, Ier5l, Ipo13, Irx1, Kdm4b, Kif26b, Klf16, L3hypdh, Lfng, Lig4, Lpar2, Lrfn4,
Lrig3, Lzts3, M1ap, Mapk7, Mavs, Metrn, Mex3a, Mfrp, Mmachc, Mn1, Mpv17l2, Mri1, Mrps30, Mtmr4, Mxd4, Myl9, Natd1, Ncdn, Ndufaf6, Ndufb11b, Nenf, Nfatc1, Nmur2, Nol6, Npcd,
Npdc1, Nt5m, Nudt6, Oaz3, Ormdl3, Osbpl10, P2ry6, Pacs2, Parp16, Pcdha9, Pcsk4, Pde12, Pecr, Pex39, Pgls, Pheta1, Pomt1, Porcn, Ppp1r12b, Prnd, Psmb3, Pxmp4, Tns1, Pyurf, Rab40c,
Relt, Retreg3, Rfx1, Rhou, Rilp, Rnaset2a, Rpl12-ps1, Rpl30-ps3, Rpusd1, Rpusd2, Scamp3, Scap, Scx, Selenon, Sik1, Simc1, Six5, Slc35b2, Slc9a5, Smad1, Sox12, Speg, Spin2c, Srf, Ss18l2,
Stard9, Stim1, Strip1, Stx2, Tada2b, Tarbp1, Tatdn2, Tbc1d9b, Tent5b, Tesk1, Tfap4, Thap7, Tle2, Tmem115, Tmem214, Tmem222, Tmem254, Tmem256, Tmem41a, Tmod4, Tnfsf12, Tnfsf13, Tppp3, Trim17, Trp53rkb,
Tubd1, Ubiad1, Urgcp, Usp11, Vash2, Vgll4, Vkorc1, Wrap53, Xylt2, Zdhhc8, Zfp109, Zfp142, Zfp189, Zfp346, Zfp358, Zfp64, Zfp647, Zfp687, Zfp771, Zfp784, Zfp799, Zfp862-ps, Znhit2, Zswim4
